# CPC006 PC3 24H-6-diazo-5-oxo-l-norleucine-40.0

Organism: Homo sapiens
Source: Enrichr library LINCS L1000 Chem Pert
Set type: genes differentially expressed after treatment with a drug or compound
Resource: https://clue.io/

Up-regulated or higher (21):
- ANK2 (ankyrin 2)
- DNMT1 (DNA methyltransferase 1)
- MTCL1 (microtubule crosslinking factor 1)
- CHAC1 (ChaC glutathione specific gamma-glutamylcyclotransferase 1)
- CAPG (capping actin protein, gelsolin like)
- FSD1 (fibronectin type III and SPRY domain containing 1)
- YME1L1 (YME1 like 1 ATPase)
- CERK (ceramide kinase)
- PPP1R14B (protein phosphatase 1 regulatory inhibitor subunit 14B)
- DUSP7 (dual specificity phosphatase 7)
- INTS9 (integrator complex subunit 9)
- KCNK15 (potassium two pore domain channel subfamily K member 15)
- BCL6 (BCL6 transcription repressor)
- NRTN (neurturin)
- KHDRBS3 (KH RNA binding domain containing, signal transduction associated 3)
- DYNLT3 (dynein light chain Tctex-type 3)
- ENDOU (endonuclease, poly(U) specific)
- MAU2 (MAU2 sister chromatid cohesion factor)
- TAFAZZIN (tafazzin, phospholipid-lysophospholipid transacylase)
- TM4SF1 (transmembrane 4 L six family member 1)
- PPBP (pro-platelet basic protein)

Down-regulated or lower (15):
ADCY1, ALMS1, ARHGAP35, ASMT, ATG3, ATP6V0A2, B4GALT7, BTNL8, CACNB1, CAMSAP1, CHKA, CIB2, CIZ1, CYP3A43, DHRS2
